KU-C104142
Homo sapiens, Enrichr library LINCS L1000 Chem Pert Consensus Sigs

Set type: genes differentially expressed after treatment with a drug or compound
Resource: https://maayanlab.cloud/sigcom-lincs/#/Download

Up-regulated or higher (244):
SLC39A4, CLCA1, IL1R2, IMPA2, CS, CFD, MEX3D, RHBDF1, SLC7A5, PYCR1, FKBP11, SYBU, TCF3, CDH17, NCOR2, SHB, RHOH, PSD3, TWIST1, IFI44L, IGFBP6, SF3A2, VAT1, SMCO4, LEFTY1,
GOLM1, PROCR, LYZ, MYB, GPA33, PTCH1, COL6A2, LPCAT1, DNAJC12, HMG20B, LAMA5, CEACAM1, SMAD7, AHCYL2, BCL11B, CDA, FZD5, KRT20, MXRA7, SPINK2, PGGHG, PRKAR2B, SIRT3, ISG15, AREG,
CPSF1, EEF1A2, PKM, IFI27, RHOF, AOC1, SPINK5, HERC5, HMGA1, STMN2, FSTL1, PCOLCE, GRINA, S100A14, OASL, CST7, G6PD, RASGRP1, CA12, NPDC1, PER1, BCOR, BST2, CLTC, SLC75A1,
PFKFB3, BCAR3, LAMP3, CFTR, ABCA2, FOSL2, ERBB2, ASNS, FOCAD, TFF3, GRAMD4, IRF7, ADAR, CFLAR, EFHD1, FERMT1, NELL2, PRKCH, CAMK2N1, AKR1C3, LGALS3BP, HTATIP2, CEACAM5, GSE1, GCNT3,
MSL1, CKB, RTN2, CCNG2, IGLL1, BCL7A, TTC39A, RBM47, SYNGR3, FXYD2, F13A1, PILRB, CHAC1, SLC3A1, AGRN, RBPMS, CDC42BPB, ELN, PPDPF, CTSG, POU2AF1, IGSF3, ATP9A, HOXB6, MZB1,
DLD, TSPAN13, HOXA10, VPS72, PLVAP, AKAP9, MGLL, ACADVL, MEP1A, GAL, TRRAP, HUWE1, ADH1B, SLC16A6, PRSS8, FABP1, TNNT1, ENPP2, SUPT6H, TPD52, GCG, JADE2, MYLK, FOXD1, HPGD,
TNS3, JCHAIN, MID1IP1, PDE2A, NPEPL1, DSTN, DDAH1, RFTN1, CES2, FUS, PDE9A, CA2, IFITM1, ACTA2, CEACAM7, COL18A1, CRIP1, CLTB, STK39, ENG, MUC13, ZDHHC11, CYFIP2, FASN, STK26,
PFKM, MALL, HOXC10, PTGER4, MET, LIMA1, SLC26A3, TRIP10, SPRY1, ASPN, SI, IFIT3, GDF15, ACVR1B, MYC, MTMR11, RIMS3, STC2, EPB41L4B, AMDHD2, MTA1, UCHL1, NAV2, MISP, DDAH2,
CBS, LGALS4, CALR, YWHAH, PRSS3, METRN, FLNA, PLAC8, TSPAN4, SIK1, BEX1, LTBP4, JMJD6, PCK1, ACTN4, USH1C, TNNC2, DCK, TGFB1, NFATC3, CCN3, CXCL14, TTC3, GPR183, DNMBP,
COL3A1, GEM, PODXL, ABCC3, APOLD1, CD8A, SERPINB2, UBA1, HLA-B, COL14A1, SLCO4A1, TFF1, USP18, CEACAM6, NR2F1, MYO1D, IFIT1, RHOB, SPINK1

Down-regulated or lower (245):
ABL1, AGO3, AGTR1, ALB, ALDH1A3, ALDH3B2, ALDOA, ANXA1, ANXA2, APOC1, APOC2, ARB2A, ARHGAP26, ASRGL1, ATF5, ATP10D, AZGP1, BAD, BBOX1, BBX, BCHE, BRD2, C3, C4BPA, CACNA2D3,
CALHM2, CASP2, CAST, CCND2, CCNE2, CCR2, CD300A, CD40, CD48, CD58, CDC42EP3, CDH3, CFI, CHI3L1, CHL1, CKS2, CNIH1, CNPY3, COPS7A, CORO1C, CP, CPPED1, CREB5, CSRP1, CSTA,
CTSO, CXCL8, CYBB, CYCS, CYP4B1, DHRS2, DNAJB1, DOK5, DPYD, DRC9, EBAG9, EIF5, EIF5A, ELF5, EMX2, ENC1, ERP44, EYA2, FAM111A, FAM53C, FCGR2C, FGR, FOLR1, FOSB, FXR1,
FXYD3, GABRP, GALNT3, GASK1B, GBE1, GBP2, GCH1, GGPS1, GIMAP6, GLIPR1, GMPR, GNPTAB, GPR87, GPX1, GRAMD1C, GSTZ1, GTPBP8, GYG1, HAT1, HLA-DOB, HMOX1, HSPA1A, HSPA6, HSPA8, HSPH1,
ID4, IDI1, IFI16, IFNGR1, IKBKE, IKZF1, IL1R1, IL33, IL6R, IL6ST, ITGB1BP1, JAK2, KCTD12, KLK7, KRT23, KRT5, KRT6B, KRT7, LAPTM4B, LMO4, LONP2, LPAR6, LXN, LYN, LYPD1,
M6PR, MAFB, MAGT1, MAMLD1, MAP3K5, MAST4, MCUB, MFAP3L, MLF1, MMP10, MMP7, MSLN, MSMB, MT1M, MUC16, MYLIP, NCK1, NDUFB7, NINJ2, NLGN4X, NNMT, NOSIP, NPL, NRN1, NSL1,
NUP85, NUPR1, ORM1, OSER1, P4HA1, PCDH9, PCTP, PDLIM4, PDZD2, PEA15, PELI1, PEX2, PHTF2, PLAT, PLOD2, PLXNC1, PPP3CA, PSCA, PSME4, PTN, PTPRG, PTX3, QPCT, RAB14, RAI2,
RAP2A, RARRES1, RBP1, RCBTB2, RNF6, ROBO1, RSRP1, S100A8, SAMD4A, SAMHD1, SAT1, SCGB1D2, SCGB2A1, SERPINA1, SERPINA3, SERPINA5, SERPINF1, SFRP1, SGK1, SLC15A2, SLC25A17, SLC30A1, SLC34A2, SLC43A3, SLC6A14,
SLCO3A1, SLPI, SNAI2, SORBS2, SOX17, SPART, SPON1, SRPRA, SRPX2, SRSF3, STEAP1, STK10, STT3A, TACSTD2, TBPL1, TF, TFPI2, TFRC, TGFBI, TGFBR2, TLR5, TM6SF1, TMEM14B, TMEM165, TMEM204,
TMEM45A, TMT1A, TMX4, TNFAIP2, TNFSF10, TRIB2, TRIM29, TRMT112, TSPYL5, UBL5, UFD1, UFM1, VTCN1, WFDC2, WT1, YPEL5, YTHDF1, ZBTB38, ZFPM2, ZNF266
